Organism: Homo sapiens
Source: Harmonizome dataset DeepCoverMOA Drug Mechanisms of Action
Set type: drug perturbation
Association: gene-small molecule associations by differential expression of gene following small molecule perturbation
Measurement: protein expression by mass spectrometry

High expression (100):
APOB, PAH, DHRS2, IRF7, ITM2B, TNFRSF10D, LAPTM4A, NCOA4, TMEM59, NDFIP2, APLP2, MAP2, SORBS1, VASN, SERPINI1, NDFIP1, ITM2C, MAP1LC3B2, APOE, TAX1BP1, MFGE8, SMTN, NBR1, CLU, SGO2,
HMMR, FDFT1, IDI1, PTTG1IP, GINM1, CKAP2, ANGPTL4, LDLR, UNC5B, PCSK9, LRP10, AURKA, PLD3, TSPAN3, PSAP, CDKN1A, ANLN, STARD4, TNFSF9, EPPK1, SDCBP, DAAM1, APP, RNF149, SPINT2,
SLFN5, CKAP2L, GAS2L3, LPIN1, KIF20A, UGCG, CD81, BUB1, INCENP, FGFR4, ASPM, DGAT1, CALCOCO2, CENPF, SGSH, NEU1, TACC3, TUFT1, TNFRSF12A, SQLE, EPHB3, HS6ST1, DLGAP5, NUSAP1, OSMR,
EFNB2, TNFRSF10B, CCNB1, SACK1D, BDP1, TMBIM6, HMGCR, TMEM248, SGMS2, RETSAT, TST, THEMIS2, IFNGR1, ABCB1, HELZ2, MSMO1, SLC9A1, SLC45A4, MYORG, PTPRS, ABHD3, KIF11, CDCA8, CA8, CLIC3

Low expression (100):
- E2F8 (E2F transcription factor 8)
- RGL2 (ral guanine nucleotide dissociation stimulator like 2)
- EHF (ETS homologous factor)
- PTPRB (protein tyrosine phosphatase receptor type B)
- NAV2 (neuron navigator 2)
- TRIB1 (tribbles pseudokinase 1)
- TNS4 (tensin 4)
- IRX4 (iroquois homeobox 4)
- PDE4B (phosphodiesterase 4B)
- RARG (retinoic acid receptor gamma)
- SYTL3 (synaptotagmin like 3)
- PPRC1 (PPARG related coactivator 1)
- CYP24A1 (cytochrome P450 family 24 subfamily A member 1)
- SULF2 (sulfatase 2)
- HOXB8 (homeobox B8)
- HES1 (hes family bHLH transcription factor 1)
- NR1H2 (nuclear receptor subfamily 1 group H member 2)
- AEN (apoptosis enhancing nuclease)
- ELF3 (E74 like ETS transcription factor 3)
- PHLDA1 (pleckstrin homology like domain family A member 1)
- PLIN2 (perilipin 2)
- PLAUR (plasminogen activator, urokinase receptor)
- TFAP4 (transcription factor AP-4)
- RCHY1 (ring finger and CHY zinc finger domain containing 1)
- CXXC5 (CXXC finger protein 5)
- RIBC2 (RIB43A domain with coiled-coils 2)
- NR1D1 (nuclear receptor subfamily 1 group D member 1)
- ODC1 (ornithine decarboxylase 1)
- HOXB7 (homeobox B7)
- SEMA4G (semaphorin 4G)
- ZNF337 (zinc finger protein 337)
- ANKRD36 (ankyrin repeat domain 36)
- CDC42EP1 (CDC42 effector protein 1)
- UNG (uracil DNA glycosylase)
- HOXB9 (homeobox B9)
- ZNF770 (zinc finger protein 770)
- H3C1 (H3 clustered histone 1)
- CDCA7 (cell division cycle associated 7)
- TCF12 (transcription factor 12)
- NEK3 (NIMA related kinase 3)
- PLD6 (phospholipase D family member 6)
- ZNF317 (zinc finger protein 317)
- KMT5B (lysine methyltransferase 5B)
- MYBL2 (MYB proto-oncogene like 2)
- FUCA2 (alpha-L-fucosidase 2)
- CBX6 (chromobox 6)
- PITX1 (paired like homeodomain 1)
- ZFP36L1 (ZFP36 like 1 zinc finger CCCH-type)
- WSB2 (WD repeat and SOCS box containing 2)
- ODAD2 (outer dynein arm docking complex subunit 2)
- TRAF5 (TNF receptor associated factor 5)
- CC2D2A (coiled-coil and C2 domain containing 2A)
- AKAP12 (A-kinase anchoring protein 12)
- KLF16 (KLF transcription factor 16)
- ERRFI1 (ERBB receptor feedback inhibitor 1)
- DUSP4 (dual specificity phosphatase 4)
- ZMYND19 (zinc finger MYND-type containing 19)
- HOXB4 (homeobox B4)
- GPAT2 (glycerol-3-phosphate acyltransferase 2, mitochondrial)
- SINHCAF (SIN3-HDAC complex associated factor)
- CCDC57 (coiled-coil domain containing 57)
- CCNE2 (cyclin E2)
- MMACHC (metabolism of cobalamin associated C)
- RBM41 (RNA binding motif protein 41)
- TNS2 (tensin 2)
- ZFP36L2 (ZFP36 like 2 zinc finger CCCH-type)
- RBL2 (RB transcriptional corepressor like 2)
- ZNF580 (zinc finger protein 580)
- ZNF114 (zinc finger protein 114)
- L3MBTL3 (L3MBTL histone methyl-lysine binding protein 3)
- CCDC9B (coiled-coil domain containing 9B)
- CCDC59 (coiled-coil domain containing 59)
- EPN3 (epsin 3)
- TCF3 (transcription factor 3)
- CEP72 (centrosomal protein 72)
- MLPH (melanophilin)
- MYC (MYC proto-oncogene, bHLH transcription factor)
- KIFC3 (kinesin family member C3)
- CCDC170 (coiled-coil domain containing 170)
- UHMK1 (U2AF homology motif kinase 1)
- JADE2 (jade family PHD finger 2)
- DUSP5 (dual specificity phosphatase 5)
- CTSZ (cathepsin Z)
- FAM3C (FAM3 metabolism regulating signaling molecule C)
- RAD51AP1 (RAD51 associated protein 1)
- SOCS2 (suppressor of cytokine signaling 2)
- TFPI (tissue factor pathway inhibitor)
- AMD1 (adenosylmethionine decarboxylase 1)
- ZNF22 (zinc finger protein 22)
- KDM6B (lysine demethylase 6B)
- M1AP (meiosis 1 associated protein)
- CSTPP1 (centriolar satellite-associated tubulin polyglutamylase complex regulator 1)
- ZNF444 (zinc finger protein 444)
- CLN5 (CLN5 lysosomal BMP synthase)
- HMBOX1 (homeobox containing 1)
- CHST3 (carbohydrate sulfotransferase 3)
- TPGS1 (tubulin polyglutamylase complex subunit 1)
- RHOBTB3 (Rho related BTB domain containing 3)
- MYH7B (myosin heavy chain 7B)
- KRT222 (keratin 222)

Set: Volasertib
Link: https://pubchem.ncbi.nlm.nih.gov/compound/10461508
